Organism: Homo sapiens
Source: Harmonizome dataset LINCS L1000 CMAP Chemical Perturbation Consensus Signatures
Set type: small molecule perturbation
Association: gene-small molecule associations by differential expression of gene following small molecule perturbation
Measurement: gene expression by L1000 assay

Increased expression (8):
BNIP3, ALDOC, P4HA1, ENO2, HILPDA, PDK1, ERO1A, BNIP3L

Gene set: TW-37
